Set: LJP005 HS578T 3H-radicicol-10
Species: Homo sapiens
Database: Enrichr library LINCS L1000 Chem Pert
Set type: genes differentially expressed after treatment with a drug or compound
Resource: https://clue.io/

Up-regulated or higher (50):
AKR1B1, AKR1C1, AKR1C2, AKR1C3, ASNS, ATF3, CD3E, CEBPG, CHAC1, DDIT3, DDIT4, DNAJA1, DNAJB1, DNAJB9, DUSP2, DYRK3, FGG, GATA3, HERPUD1, HMOX1, HSP90B1, HSPA5, HSPA6, HSPA8, HSPH1,
IER5, IFRD1, IGHM, IGKV1-5, ITM2A, JMJD6, MANF, ME1, MUC5B, NEAT1, NFIL3, PMAIP1, POU2AF1, PPP1R15A, PSAT1, RAD9A, RGS2, SHMT2, SIK1, SLC1A4, SLC38A1, SLC7A11, STC2, TSC22D3, XBP1

Down-regulated or lower (35):
RPS6KA5, WWTR1, CCNE2, SLC26A2, SFRP1, CCL2, VCAN, CSDE1, ADI1, PLN, KIF5C, NR2F2, ADIRF, NREP, CADM1, IFIT1, THY1, EGFR, RGS5, IER3, EDN1, NID1, CNN3, CD9, MEST,
ID4, IGFBP5, TIPARP, RBFOX2, AKAP12, NUSAP1, CD36, GUCY1A1, LAPTM4B, NFKBIA
